Evolution N6-Methyladenosine Primates GSE70299 1
Homo sapiens, Enrichr library RNAseq Automatic GEO Signatures Human

Study: GSE70299
Set type: genes differentially expressed between conditions of a GEO RNA-seq study

Up-regulated or higher (250):
TRMT10C, SELPLG, GSPT2, RP11-134E15.2, RP11-488L18.4, EXOSC6, CHAF1A, AC138649.1, ADAMTS7P1, FBXL14, RAMACL, FAM86JP, FAM32A, MED26, ZC3H18, ZNF266, TICAM1, C11orf68, FOXK2, PTRH2, TCEAL8, TIMM9, ZNF133, MTIF3, TMEM203,
SSTR3, ZNF324B, RHOH, SMIM10L1, ZNF41, SEPHS2, RP11-80H18.3, PBDC1, NKRF, AC006042.8, C19orf48P, FAM111B, ZKSCAN5, RP11-27I1.4, SURF6, AC241585.1, LIPT1, WBP1L, RNF146, MTRNR2L12, ZNF174, WTAP, COMMD5, RP11-2C24.5, MGAT2,
TRIM32, ZNF816-ZNF321P, RPL32P29, HIRIP3, RBM15B, WDR20, RBM12B, ZNF638, GIMAP2, SF3B5, ZFP62, DEDD2, CBX4, UQCC4, GPR132, IRF2BP2, KLLN, ADAM1A, RBBP6, CCDC57, SAMD9, EVI2B, SLC61A1, SRSF4, TRIAP1,
ZNF417, SNX20, SLC25A28, PUS3, RCSD1, MRM2, MESD, ZBED5, HMGN2P5, MSC, TYW2, MRPL50P2, CLP1, RANBP6, FBXO46, WDR5B, RRBP1, ZCCHC3, ARID5A, ZNF830, IFIT2, ZNF182, UPF3B, ZNF625, ERICH1,
TIMM29, RP11-155G14.5, TMEM186, LIG4, ALPK1, HMGN2P3, SAFB2, DDIT3, MRM3, TIPE2, SNRNP35, IMP3, PHF23, MAP7D1, NCBP2AS2, POLR1D, EID1, ZNF625-ZNF20, DUSP10, WDR81, UBE2V1, PRMT2IP, CSTF2T, JADE2, AF011889.5,
NPIPA7, PNN, WDR53, UPF3AP2, POLR3GL, COG8, METTL15P1, URGCP, ZSCAN32, KNOP1, ALDH1B1, SASH3, ANKRD11, IFIT5, GS1-114I9.3, IFIT3, ZNF22, SDF2, ZMYND8, ANKRD49, NAIF1, NSRP1, SOX12, BRD10, YWHAH,
TUBB6, CNOT12, FBXO34, DTNB, SLC4A1APP1, ZNF263, MARS2, MTERF1, ITPRIPL1, ZNF821, GOLGA2P7, BTN2A1, BTN2A2, PRCC, NRBF2, ZBTB1, C1GALT1C1, HPS6, USPL1, AC026348.1, ZBTB14, TADA2B, DNTTIP2, DDRGK1, AC073610.5,
TRIM21, AC091654.7, FADD, SPN, JRKL, AC243587.1, SDHAF1, MED7, ING2, FO538757.1, TANK, RP11-113I24.1, DNAAF2, SMIM12, CCDC107, P2RY10, TPM2, BTN3A1, EID2B, RPL41P2, RP11-611O2.3, MRFAP1L1, TMEM60, QRICH1, TRIM56,
GCOM1, ZNF232, MRPL36, ZNF646, AD000091.3, ZNF768, CDK13, MAD2L1BP, MTRFR, ANP32A, DDX28, ARHGAP35, YTHDF2, TMEM11, MTNAP1, HASPIN, RP11-447L10.1, BTN2A3P, KAT6B, ZKSCAN4, LRIF1, CLECL1, PLEKHO1, KTI12, RP11-710M11.1,
CDR2, FEN1, ADORA2A, NSMCE3, MAGEH1, AC004980.9, TAF7, OXSM, SLX4, GPATCH4, DOK1, C14orf119, CIRSR, RP11-166B2.1, RP11-432B6.3, CTD-3105H18.4, TAF5L, DIDO1, RDH14, SCAF1, HMGN2P15, METTL18, HNRNPCP2, MRPL14, RPL36AL

Down-regulated or lower (250):
TRIM28, SLC25A14, SLC41A3, AC069282.6, TM2D1, NBEAL1, AKR7A2, NUP35, PSMB4, IAH1, RBBP4, SMG1P1, UQCRC1, AP000936.1, GLUD1, COPS8, ERGIC3, ATP5F1B, SMU1, PRDX1, STYXL1, GOT2P2, ZFYVE21, CEP20, DHPS,
COMMD1, NT5DC1, POLR2G, SPCS1, MGST2, TMEM258, AC008065.1, MFSD1, RPSAP14, SLC35D1, MFNG, DDOST, PLLP, RP11-326A19.5, FASN, MTX2, VMA21, AC083899.3, RPL13AP5, PDCD6, EEF1A1P1, SNX14, SSR3, MAN2C1, CTB-63M22.1,
ABHD16A, NME1-NME2, DUT, H4C1, NUP37, MTCH2, TMEM219, CKS2, RP11-1070B7.1, SNX17, SLC2A3P1, TMBIM6, DCAF12, XPNPEP1, ABCD3, ACOT9, HEXA, LAP3, COX7C, ACOX1, NDUFS2, MTRNR2L11, ZNF738, KNTC1, HACL2,
RPS13, U2AF1, PPT1, INTS8, RPL7P21, SCAMP2, NUP85, SMG1P3, H4C6, ATP5MC3, NDUFB5, RP11-61N20.3, RP11-486A14.1, TMEM14B, RABGGTB, ATP5MC1, SKIC8, JKAMP, RP1-283E3.4, PRKCI, PSMC1P1, GS1-184P14.2, RBX1, PSMB2, RPS29,
TRAM1, PSMB6, LDHAP5, YIPF4, EIF3I, AC010970.2, RP11-196G11.1, COX6A1P2, HINT1, AC024592.12, CHP2, MMADHC, RP11-761N21.2, RP11-1415C14.3, ODC1, RPL30, PREP, TRA2B, TMEM14C, HACL1, DNAJC19, AACS, PPIH, IER3IP1, RP11-345J4.5,
AC104534.3, MRPL42, EXOSC7, NDUFAB1, RNASEK-C17orf49, SRP9P1, SDHD, CH507-9B2.4, ATP6V1B2, WDR37, NIT2, OAZ1, EEF1A1P22, RPLP0, TXN, ATP8A1, KYAT3, CENPUP2, GUSBP2, ATP5F1A, ATP6V0B, ETFA, RPN1, SYCP1, CD81,
SYPL1, SELENOF, FBXO9, SEC61A2, RP11-244H3.4, COQ6, EIF3F, TMEM14A, NUP133, MTRNR2L10, H3-3B, ADSL, SMG1P2, EEF1A1P6, SRI, RP11-514P8.6, PRDX3, STXBP3, ATP5MC2, SPPL2A, ERMARD, NUP43, CAT, PSMB3, CTA-313A17.3,
GGH, HPRT1, MEMO1, IFRD1, GNPDA1, SNRPB, NDUFA9, DDX39B, SPCS3, RP11-252A24.2, YIPF6, CCNC, CPNE1, LPXN, PEX7, PLRG1, USP33, ALG9, POMP, TVP23B, ACAT2, RBBP7, RPA3, INTS4, CYC1,
GSTO1, ARFGAP2, NDUFS3, CSE1L, LTA4H, FEZF2, TM9SF2, ARPC1A, HIKESHI, ARMH3, ZFHX3, SRSF3, SNHG32, PSMA1, PSMB1, PTBP2, ATP5F1E, TBC1D7, DAD1, PSMA5, YRDC, PSMG2, TMEM165, PPP6C, AC006486.9,
GSAP, VPS36, CIAO2B, BRK1, COX8A, POLR1H, SLC30A7, TMEM126A, MRS2, RPIA, ALG8, BCKDHB, ATP6AP2, YIF1A, EIF4A1, UBA3, H4C2, TMEM33, AC004057.1, NIPSNAP3A, MARK2P8, COX18, VPS33B, ASNS, RPS28
